Organism: Mus musculus
Source: Enrichr library RNAseq Automatic GEO Signatures Mouse
Set type: genes differentially expressed between conditions of a GEO RNA-seq study

Up-regulated or higher (250):
A4galt, Abca1, Abcc4, Actn1, Adam11, Adamts1, Adgrg1, Aebp1, Agrn, Akap12, Angptl4, Ankrd6, Anxa2, Anxa3, Anxa5, Anxa6, Aoc1, Apoe, Arhgdib, Arhgef17, Arl6ip5, Arpc1b, B2m, B4galnt1, Bak1,
Bbc3, Bcam, Bex3, Birc3, Btg1, Btg2, Bzw2, C1ra, C1s1, C3, Capg, Carhsp1, Ccdc120, Ccn1, Cd14, Cd24a, Cd74, Cd9, Cdh3, Cdk4, Ciita, Clcf1, Cldn1, Cldn4, Clec18a,
Clic1, Cln3, Clu, Col18a1, Col1a1, Col1a2, Col3a1, Col4a1, Cp, Csf1, Cspg4, Cstb, Ctsl, Cxcl16, Cyp2s1, Dcdc2a, Dck, Dpysl3, Dysf, Dzip1, Efemp2, Efhd2, Lbp, Elf3, Fat1,
Fblim1, Fgr, Flna, Fn1, Fosl2, Gbp2, Gimap8, Gm10275, Gnai2, Golm1, Gpc3, Grn, Gvin2, H2-Aa, H2-Ab1, H2-D1, H2-DMa, H2-DMb1, H2-DMb2, H2-Eb1, H2-K1, H2-Q2, H2-Q4, H2-Q6, H2-T27,
Havcr1, Hexa, Hnrnpa1, Hspb1, Hspb8, Dap, Icam1, Ier3, Ier5, Ifih1, Ifit2, Ifngr1, Ifngr2, Igsf8, Il34, Il36a, Irf1, Irf7, Irf9, Jazf1, Jpt1, Jun, Junb, Kcnk1, Klf6,
Krt18, Krt8, Laptm5, Lcn2, Lgals1, Lgals3, Lgals3bp, Lhfpl2, Lhpp, Lif, Litaf, Lsp1, Lyz2, Maged2, Map3k1, Map4, Marcksl1, Mfge8, Mgp, Msn, Mt2, Mvp, Myof, Nek6, Nfkb2,
Nfkbia, Myc, Npdc1, Npm1, Id3, Parp12, Parp14, Parp9, Pck2, Pdgfb, Pea15a, Pgm1, Plac8, Plekho1, Plin2, Plp2, Plscr3, Pnrc1, Prss23, Psmb10, Psmb8, Psme1, Rasl12, Rbm3, Rbm43,
Rbpms, Relb, Rell1, Rhbdf2, Rhob, Rigi, Rnd3, Rras, Rtn4, S100a10, S100a11, Sbno2, Selenow, Sema5a, Septin11, Serpinb9, Spp1, Sh3bgrl, Sh3bgrl3, Sh3bp4, Shisa4, Sirpa, Slc1a2, Slc25a24, Slc34a2,
Slc38a2, Slc75a1, Smpdl3b, Snx10, Xdh, Sox4, Spaca7, Sparc, Spns2, Ssbp4, Stat3, Sytl2, Tagln2, Tap1, Tap2, Tapbp, Tceal9, Tes, Tgif1, Tlr2, Tmem121, Tmem123, Tmem165, Tmsb10, Tmsb4x,
Tnfrsf1a, Tor3a, Tpm1, Tpm4, Trim12c, Tsc22d1, Ttc12, Ttc39a, Tubb2a, Tubb2b, Tubb5, Ube2l6, Ucp2, Unc119, Unc93b1, Vat1, Vcam1, Vim, Vtcn1, Vwa5a, Wdr62, Ywhah, Zc3hav1, Zfp36l1, Zscan21

Down-regulated or lower (250):
Degs2, H2ac19, Grb7, Tada2b, Sdc2, Perm1, Tlr12, Atp6v0a2, Hdhd5, Tmem86a, Slc46a3, Ksr2, Ganab, Fcamr, Abhd2, Hsf2bp, Gpld1, Pigg, Spats2l, Dnajc6, Setd3, Tmem64, Gps1, Ttc7b, Arhgap18,
Smg5, Fam217a, Gm6300, Herc4, Rnpepl1, Ei24, Ralgps2, Tmppe, Lpgat1, Dcun1d2, Gpd2, Selenoo, Cmip, Chst7, Etv1, Arhgap10, Ppp1r37, Pkd2, Bco2, Ggct, Armc1, Neurog2, Rhbg, Acad9, Nccrp1,
Mipep, Gfra1, Iqsec2, Faah, Atg9a, Gtf2h2, Mtfr1l, Tulp3, Upp2, Impa1, Mtmr10, Lmo4, Vps8, Unc119b, Zfp768, Lonrf1, Gm8956, Glt1d1, Papss1, Eif2ak1, Phospho1, Sepsecs, Bckdhb, Mto1, Myo5a,
Dhx29, Lman2l, Gm4952, Edem1, Mlx, Socs7, Il11ra1, Fahd2a, Csgalnact1, Rfng, Dele1, Nomo1, Phkb, Eif4g3, Tm7sf3, Gcsh, Mmaa, Ccdc91, Mtrex, Dcst1, Ap1ar, Tuba4a, Apobec2, Rmnd1, Plcb1,
Suds3, Gfm2, Slc6a12, Dnajc28, Sfxn5, Lrrc3, Gpt, Wdfy1, Dhdds, Dnaja4, Fhl1, Rffl, Fam20b, Bcl2l15, Pcsk6, Myl6b, Hmcn2, Slc25a35, Mrps5, Gpr155, Sgtb, Crebl2, Rph3a, Smpd2, Cyp2d12,
Trib2, Ppp1r16b, Pdf, AK157302, Mtmr2, Afap1l1, Mettl9, Plp2rt, Mia3, Xylt1, Lipo2, Fnip2, Mybpc3, Erc2, Larp1b, Gusb, Zfp444, Hrg, Ces1g, Adh1, Tmem26, Sp5, Abcb10, Ergic1, Arhgef19,
Tgfbrap1, Gstk1, Kbtbd11, Rnf123, Neurl4, Ssx2ip, Scrn3, Rad23a, Fam149a, Lrrc66, Ido2, Snx9, Evc, Clic5, Rdh5, Secisbp2l, Rpl3l, Gm20431, Gchfr, Sucnr1, Hectd3, Ap4b1, Syap1, Rbl2, Mtmr7,
D2hgdh, Gne, H2bc6, Fam149b, Dnajc2, Snrpn, Mrs2, Hes6, Nxpe3, Lipo3, Pdxdc1, Mfhas1, Rbsn, Prkd3, Gbf1, Reps2, Cnot11, Slc9d1, Fkbp4, Dusp15, Bcar3, Smarca2, Tmem120b, Peli2, Gm7993,
Adgra3, Fbxo9, Mindy2, Ocel1, Lbr, Raf1, Hapln1, Dnaja1, Abhd18, Cldn18, Galnt3, Gm43158, Arsg, Jmjd8, Nadk, Hdhd3, Hsd17b11, Ppp1r21, Smim1, Ugt1a6b, Cdcp1, Ptgr3, Angptl1, Tbx10, Siah2,
Macrod1, Ndrg3, Slc25a21, Anxa13, Egln1, Unkl, Lman2, Cntnap5a, Galnt1, Ces2b, Grpel2, Lurap1l, Tiparp, Ttbk1, Col6a6, Mfsd2a, Sycn, 2300009A05Rik, Insig1, Plekha6, Wipi2, Pgp, Cmtm6, Ttc39c, Rnf14

Gene set: Multi Omics Fibrotic Kidneys GSE118339 1
Study: GSE118339
